CPC006 PC3 6H-parthenolide-20.0
Homo sapiens, Enrichr library LINCS L1000 Chem Pert

Set type: genes differentially expressed after treatment with a drug or compound
Resource: https://clue.io/

Up-regulated or higher (80):
- LRPAP1 (LDL receptor related protein associated protein 1)
- FOXC2 (forkhead box C2)
- ZNF586 (zinc finger protein 586)
- BRCA2 (BRCA2 DNA repair associated)
- DSG2 (desmoglein 2)
- HADHA (hydroxyacyl-CoA dehydrogenase trifunctional multienzyme complex subunit alpha)
- BGN (biglycan)
- ETHE1 (ETHE1 persulfide dioxygenase)
- MAP2K5 (mitogen-activated protein kinase kinase 5)
- DICER1 (dicer 1, ribonuclease III)
- HLF (HLF transcription factor, PAR bZIP family member)
- DMD (dystrophin)
- CLEC16A (C-type lectin domain containing 16A)
- POLD4 (DNA polymerase delta 4, accessory subunit)
- HFE (homeostatic iron regulator)
- PHGDH (phosphoglycerate dehydrogenase)
- PTK2B (protein tyrosine kinase 2 beta)
- EPOR (erythropoietin receptor)
- CYP4F11 (cytochrome P450 family 4 subfamily F member 11)
- HOXB8 (homeobox B8)
- ANO2 (anoctamin 2)
- IGHM (immunoglobulin heavy constant mu)
- SQOR (sulfide quinone oxidoreductase)
- CCDC25 (coiled-coil domain containing 25)
- CTBP1 (C-terminal binding protein 1)
- APOF (apolipoprotein F)
- AP1S2 (adaptor related protein complex 1 subunit sigma 2)
- IDS (iduronate 2-sulfatase)
- AKAP8L (A-kinase anchoring protein 8 like)
- HSPH1 (heat shock protein family H (Hsp110) member 1)
- NREP (neuronal regeneration related protein)
- MAPKAPK5-AS1 (MAPKAPK5 antisense RNA 1)
- CD44 (CD44 molecule (IN blood group))
- EPHX2 (epoxide hydrolase 2)
- TJAP1 (tight junction associated protein 1)
- BCAT2 (branched chain amino acid transaminase 2)
- CBL (Cbl proto-oncogene)
- TWF2 (twinfilin actin binding protein 2)
- TAF4 (TATA-box binding protein associated factor 4)
- BSPRY (B-box and SPRY domain containing)
- ADH5 (alcohol dehydrogenase 5 (class III), chi polypeptide)
- CCNA2 (cyclin A2)
- AASS (aminoadipate-semialdehyde synthase)
- APOE (apolipoprotein E)
- MNAT1 (MNAT1 component of CDK activating kinase)
- KLHL21 (kelch like family member 21)
- ICAM1 (intercellular adhesion molecule 1)
- ANO1 (anoctamin 1)
- ABR (ABR activator of RhoGEF and GTPase)
- TMEM97 (transmembrane protein 97)
- CEP104 (centrosomal protein 104)
- AKAP9 (A-kinase anchoring protein 9)
- MELK (maternal embryonic leucine zipper kinase)
- CASP1 (caspase 1)
- AICDA (activation induced cytidine deaminase)
- DNAI2 (dynein axonemal intermediate chain 2)
- DNAJC4 (DnaJ heat shock protein family (Hsp40) member C4)
- PRDX6 (peroxiredoxin 6)
- BNC2 (basonuclin zinc finger protein 2)
- ACO2 (aconitase 2)
- REG1CP (regenerating family member 1 gamma, pseudogene)
- UBE2C (ubiquitin conjugating enzyme E2 C)
- C11orf71 (chromosome 11 open reading frame 71)
- NRL (neural retina leucine zipper)
- HSP90B1 (heat shock protein 90 beta family member 1)
- ANGEL2 (angel homolog 2)
- TBC1D9 (TBC1 domain family member 9)
- APPBP2 (amyloid beta precursor protein binding protein 2)
- CCDC59 (coiled-coil domain containing 59)
- TLCD3A (TLC domain containing 3A)
- AP2S1 (adaptor related protein complex 2 subunit sigma 1)
- ALDOB (aldolase, fructose-bisphosphate B)
- PRCP (prolylcarboxypeptidase)
- CCNL1 (cyclin L1)
- VAMP4 (vesicle associated membrane protein 4)
- CCHCR1 (coiled-coil alpha-helical rod protein 1)
- CREB3L1 (cAMP responsive element binding protein 3 like 1)
- HLTF (helicase like transcription factor)
- AP1S1 (adaptor related protein complex 1 subunit sigma 1)
- ERG (ETS transcription factor ERG)

Down-regulated or lower (91):
ABCE1, ADAM28, ADCY9, AKIRIN2-AS1, AKR1A1, ALDH3B1, ALDH7A1, ALG12, AMACR, ANAPC5, ASAP3, ASB4, ATF1, ATP2B1, ATP6V0E1, ATP6V1F, BAHCC1, BBS10, BHLHE40, BLTP2, C6orf62, CA4, CALY, CAPNS1, CAPRIN1,
CARMIL1, CCDC33, CCDC40, CD164, CD24, CDC14B, CDK8, CENPS, CEP85, CLDN7, CLTA, CPNE6, CYLC1, CYSLTR2, DDX3X, DHX9, DLEC1, DLGAP2, DPP6, ENPP1, EPS8L2, FOXI1, GZMK, HBS1L, HCN2,
HDAC6, HFE, HLA-DRA, HNRNPH3, HS3ST1, HTR5A, HUNK, HUS1, IFT81, IGFBP1, IPO7, ITFG2, ITGB5, KCNA2, KIAA0509, KIF22, LOC100287483, LPGAT1, MAPKAPK2, MFSD1, MOG, MVB12B, NNT, NRCAM, NRSN2,
NUS1P3, P2RY13, PHKB, RECK, RUVBL1, SEC63, SESN1, SH3BP5, SLF2, SPAG7, STAT5B, TBC1D13, TP53BP1, ZNF148, ZNF821, ZNF83
